Indacaterol (maleate)_AsPC-1
Homo sapiens, Harmonizome dataset Tahoe Therapeutics Tahoe 100M Perturbation Atlas

Indacaterol (maleate) perturbation in AsPC-1 cell line (Tahoe Therapeutics)

Set type: drug perturbation
Association: gene-drug perturbation associations by differential expression of gene following drug perturbation
Measurement: gene expression by RNA-seq

Increased expression (100):
- AKAP12 (A-kinase anchoring protein 12)
- LMTK2 (lemur tail kinase 2)
- EZR (ezrin)
- ITGB1 (integrin subunit beta 1)
- IGFBP3 (insulin like growth factor binding protein 3)
- TRA2A (transformer 2 alpha homolog)
- RBM39 (RNA binding motif protein 39)
- PTK2 (protein tyrosine kinase 2)
- PPP2R2A (protein phosphatase 2 regulatory subunit Balpha)
- B2M (beta-2-microglobulin)
- SPAG9 (sperm associated antigen 9)
- TMSB4X (thymosin beta 4 X-linked)
- RABGEF1 (RAB guanine nucleotide exchange factor 1)
- SLC20A1 (solute carrier family 20 member 1)
- OGA (O-GlcNAcase)
- EIF3A (eukaryotic translation initiation factor 3 subunit A)
- EIF3H (eukaryotic translation initiation factor 3 subunit H)
- ABTB2 (ankyrin repeat and BTB domain containing 2)
- SMAD3 (SMAD family member 3)
- ZEB1 (zinc finger E-box binding homeobox 1)
- HNRNPU (heterogeneous nuclear ribonucleoprotein U)
- EEF2 (eukaryotic translation elongation factor 2)
- SUCO (SUN domain containing ossification factor)
- EPS8 (EGFR pathway substrate 8, signaling adaptor)
- NCKAP1 (NCK associated protein 1)
- HSPA8 (heat shock protein family A (Hsp70) member 8)
- KDM3A (lysine demethylase 3A)
- FGD4 (FYVE, RhoGEF and PH domain containing 4)
- PPP1R15A (protein phosphatase 1 regulatory subunit 15A)
- ANKRD10 (ankyrin repeat domain 10)
- UBR5 (ubiquitin protein ligase E3 component n-recognin 5)
- YTHDC1 (YTH N6-methyladenosine RNA binding protein C1)
- MYO6 (myosin VI)
- ZNF292 (zinc finger protein 292)
- SIK3 (SIK family kinase 3)
- DYRK1A (dual specificity tyrosine phosphorylation regulated kinase 1A)
- RPL14 (ribosomal protein L14)
- MARCHF6 (membrane associated ring-CH-type finger 6)
- ANKRD11 (ankyrin repeat domain 11)
- RAB1A (RAB1A, member RAS oncogene family)
- RAD21 (RAD21 cohesin complex component)
- RPS2 (ribosomal protein S2)
- LUC7L2 (LUC7 like 2, pre-mRNA splicing factor)
- BTAF1 (B-TFIID TATA-box binding protein associated factor 1)
- CTNNA1 (catenin alpha 1)
- NAMPT (nicotinamide phosphoribosyltransferase)
- ITPRID2 (ITPR interacting domain containing 2)
- MATR3 (matrin 3)
- CHD1 (chromodomain helicase DNA binding protein 1)
- MYH9 (myosin heavy chain 9)
- HSP90AB1 (heat shock protein 90 alpha family class B member 1)
- NCOA3 (nuclear receptor coactivator 3)
- EIF4A2 (eukaryotic translation initiation factor 4A2)
- SF3B1 (splicing factor 3b subunit 1)
- PUM2 (pumilio RNA binding family member 2)
- MBOAT2 (membrane bound glycerophospholipid O-acyltransferase 2)
- SENP5 (SUMO specific peptidase 5)
- PMM2 (phosphomannomutase 2)
- TOP1 (DNA topoisomerase I)
- RHEB (Ras homolog, mTORC1 binding)
- TM9SF3 (transmembrane 9 superfamily member 3)
- NR4A1 (nuclear receptor subfamily 4 group A member 1)
- ZFC3H1 (zinc finger C3H1-type containing)
- CRY1 (cryptochrome circadian regulator 1)
- ABI1 (abl interactor 1)
- HAPSTR1 (HUWE1 associated protein modifying stress responses)
- POU2F1 (POU class 2 homeobox 1)
- RBM33 (RNA binding motif protein 33)
- OXSR1 (oxidative stress responsive kinase 1)
- BLTP3B (bridge-like lipid transfer protein family member 3B)
- MTMR3 (myotubularin related protein 3)
- LUC7L3 (LUC7 like 3 pre-mRNA splicing factor)
- RNF145 (ring finger protein 145)
- ELF2 (E74 like ETS transcription factor 2)
- KRT8 (keratin 8)
- FXR1 (FMR1 autosomal homolog 1)
- FAM168B (family with sequence similarity 168 member B)
- AKAP13 (A-kinase anchoring protein 13)
- NOP58 (NOP58 ribonucleoprotein)
- TMEM41B (transmembrane protein 41B)
- PLEC (plectin)
- VMP1 (vacuole membrane protein 1)
- KIF5B (kinesin family member 5B)
- PIP4K2A (phosphatidylinositol-5-phosphate 4-kinase type 2 alpha)
- PSMD14 (proteasome 26S subunit, non-ATPase 14)
- TAX1BP1 (Tax1 binding protein 1)
- MPRIP (myosin phosphatase Rho interacting protein)
- QKI (QKI, KH domain containing RNA binding)
- NEK7 (NIMA related kinase 7)
- SDC4 (syndecan 4)
- HBP1 (HMG-box transcription factor 1)
- CCNY (cyclin Y)
- ARGLU1 (arginine and glutamate rich 1)
- GLS2 (glutaminase 2)
- KIDINS220 (kinase D interacting substrate 220)
- PSME4 (proteasome activator subunit 4)
- NPM1 (nucleophosmin 1)
- HERC4 (HECT and RLD domain containing E3 ubiquitin protein ligase 4)
- TRIP12 (thyroid hormone receptor interactor 12)
- HNRNPA3 (heterogeneous nuclear ribonucleoprotein A3)

Decreased expression (100):
ARPC1B, POTEF, NDRG1, GAPDH, MUC17, ITGA2, FLNB, F3, HMGA1, ZFP36L1, PHLDA1, S100A10, BAIAP2L1, SLC38A2, PABPC1, DSG2, GPRC5A, LDHA, UBA6, ITGA6, TXNIP, SACK1A, UBC, TMSB10, VCAN,
DHRS9, S100A11, EGFR, LAMB3, ANXA2, SLC35F3, ESYT2, NPSR1, PERP, KLK10, LAMA4, YWHAZ, TMBIM1, CDCP1, ITGB4, CEACAM6, FAM3C, LOC112694756, VIM, EGR1, FTL, SERPINB1, KLF6, HMGA2, SH3BGRL3,
PTMA, TPT1, KRT19, FERMT1, ERO1A, DDX60L, MAP4K4, RPL35A, RPLP0, TNFRSF6B, HSP90AA1, CEACAM5, GRB10, PITPNC1, CD9, PFN1, MAML2, AHNAK, DIAPH2, DCBLD2, RNF213, LY6E, PARD6B, MXD1, UBE2H,
ZBTB20, ENO1, CD44, CAP1, CSTB, SAMD9, MRPS6, VEZT, RIGI, ARPC2, PKM, MARCKS, TXNRD1, SPATS2L, ASPH, JUP, CLMP, TUBA1B, MYO1E, PRSS3, ANKRD12, VDAC1, S100A6, SKAP2, TPM4
